# MAST4 knockdown 96h HEPG2

Organism: Homo sapiens
Source: Enrichr library L1000 Kinase and GPCR Perturbations
Set type: genes differentially expressed after knockdown, knockout, mutation or overexpression of the named gene
Resource: https://clue.io/

Up-regulated or higher (300):
ABCA5, ABCB8, ACSBG1, ADAM20, ADAM3A, ADAMTS20, ADGRL3, ADRA1A, ADRA1B, ADRB1, ADTRP, AFDN, AFF3, AGBL3, AGPAT4, AK1, AKAP5, ALDH1A2, ALOX15B, ANGEL2, ANKRD26, ANKRD55, ANP32CP, AP5S1, APAF1,
APEX2, APOC2, ARL15, ASMTL-AS1, ASTN2, ATF7IP, ATP1A3, ATP2B3, B4GALT6, B4GALT7, BACE2, BAG3, BANK1, BANP, BBS7, BBS9, BCL2, BCL7A, BET1, BFAR, BNIP2, BRME1, BTN2A3P, C2orf68, C8A,
C8G, CACNA1G, CACNA2D3, CALCB, CAMK1G, CAMKK2, CD209, CDADC1, CDK16, CDY1, CEP112, CES1P1, CFAP410, CHD4, CHRND, CLCA3P, CLEC16A, CLEC4M, CMKLR1, CNOT4, CNR2, COL4A4, COL6A3, CROCC, CRYAA,
CRYGD, CSE1L, CSRP2, CYP2D6, CYSLTR1, DDX42, DECR2, DELE1, DESI1, DGKB, DHCR7, DIAPH3, DLGAP1, DLGAP2, DNAH7, DOT1L, DRICH1, DUSP21, DYRK1A, EBLN2, EFCAB11, EFNA5, EIF3B, ELOA2, ELOVL5,
EPHB2, ERCC4, EXOG, FAM135A, FAM204A, FARP2, FASN, FCF1, FDXR, FHL5, FKBP1A, FKBP8, FLJ21369, FLT4, FOXI1, FZD3, GAB1, GALR1, GALR2, GFRA2, GFRA3, GGCX, GIT2, GLRA3, GNRH1,
GPR27, GPR85, GRIN2A, GRM3, GRM5, HECW1, HMGN1, HNRNPA3P1, HOXA3, HOXA6, HPS6, HRC, HSD17B6, HSD3B2, HTR2C, IFT54, IKZF4, IL7, INHA, INHBE, INPP4A, JRK, KCNA4, KCND3, KCNS1,
KDM8, KIZ, KLF8, KLHDC2, KRAS, KRTAP4-7, LDHA, LMAN1L, LOC100130331, LOC100131298, LPAR1, LPAR4, LRRTM4, LYRM9, MAGEB3, MASP2, MAZ, MC2R, MCF2, MCF2L2, MCRS1, MED14, MN1, MSMB, MYL4,
NAG18, NCAM2, NEK11, NKX3-1, NOS1, NOX3, NPM1, NPY6RP, NR2C1, NR4A2, NRF1, NRIP2, NUDT3, NXPH4, NYX, OR52A1, PAH, PAMR1, PCDHGA3, PDPR, PEX6, PHC3, PIN4, PKD1L1-AS1, PKD2L2,
PKN2, PLA2G2A, PLCH1, PLCL2, POLD2, PPP2R5D, PPP4R4, PRB4, PRICKLE3, PRMT8, PRO2012, PSMD5, PUF60, RAB28, RAD52, RAPGEF2, RARB, RASGRP2, RBBP9, RBFOX1, RBM26, RBMS2, RBMY2FP, RGS7, RNASEH2B,
ROGDI, ROS1, RPH3A, RPL17, RPL23AP53, RPS2P45, RPUSD2, RRAGB, RSPH6A, SCARB1, SCN9A, SELL, SERPIND1, SHBG, SHFL, SIAH1, SIRT5, SLITRK2, SMARCA4, SORCS3, SOX12, SPATA31F2P, SPTB, SRGAP3, SULT1E1,
SULT2A1, SUSD5, SYCP1, TADA3, TAS2R10, TBX10, TCF12, TESPA1, TH, THRA, TIAM2, TLE4, TLE5, TMEM184C, TMEM53, TNFRSF9, TNFSF18, TNKS, TNNI3, TNNI3K, TP63, TPGS2, TRAF3IP2, TRIM5, TRMT9B,
TRPC4, TRPC5, TSHZ2, TTC12, TTTY15, UNC5C, USP24, USP27X, UTS2, VPS39, WDR7, XAB2, XYLB, YTHDC1, ZC3H14, ZFY, ZGPAT, ZNF208, ZNF287, ZNF334, ZNF355P, ZNF682, ZNF770, ZNF81, ZNF839

Down-regulated or lower (300):
C6orf47 PSMC4 RPL9 ERCC3 PTPRR SDHB PSPN ARIH2 MTNR1B BET1L TTC4 GPD2 EEF1A1 RPL7A ATP6V0B RPS10 RGS11 NOP2 FOXC2 ECE2 FAM182A SNRNP70 COX11 TRIB1 NUMB
ZFHX2 CCR2 TAOK2 RPL10L UPK1B WHRN TRIM3 KIF5C INPP5K PPIP5K1 HNF1A ERVMER34-1 E2F1 CYP2R1 GCNT2 SLC37A4 C1orf216 RPL41 RPS24 RASA4 SS18L1 CYTH3 MYB GKN1 CHRM5
COG4 TCL6 SSNA1 MAN1A2 EXOC7 DPM2 SCGN CRELD1 MAGEB4 ATG4B TPO CD58 ENTR1 SIRT4 LINC00312 EIF4EBP2 YEATS2 TIAL1 NPY2R RNFT1 CAPN7 EDC3 TBXA2R GLE1 USP6NL
SLC5A2 SLC25A42 ZBTB5 ITSN2 NDUFA2 SSX7 MVP WNT8B KCNK7 ASPA ZNRF4 WDR62 TRMT2A TCEAL1 KRT8 SLC35A3 SLC7A6 HTR6 KRT83 CLCN2 TJP2 RPL23A KCNH4 CDK3 TSC22D2
TTLL3 RECQL5 SPRING1 SGCD SARAF PTCH2 DLEU1 PAPOLB RERE CRBN PCDHGB5 PSMC5 PKDREJ PLXNB3 CUX1 LOC100129648 SUMO1 S100A13 RPS15 RPS15A C14ORF56 CBL KANK1 ZNF276 IL24
TGFBRAP1 SEPTIN4 GK2 PDE1A ATMIN SLC6A6 RTEL1 WAC COQ2 CRYBA2 SLC34A1 WEE1 CLDN17 TUSC2 TSSK1B EXOSC2 RGR TEX30 RALGAPB RABIF CCRL2 FAM171A1 PSEN2 GHR CTTN
CLTB GOSR1 INPP5J FOXE3 RETREG3 ACD RANBP10 BTK NALF1 RPL32 LRP8 DENND4C CA5B PIERCE1 MYOD1 RERGL PVR TPCN1 MAFK PDIA2 BMI1 GALNS PPP5C OSBPL10 ACTL7B
DOK3 GJC2 MRM2 PHF2 SLC22A14 PPIA NALF2 PYHIN1 HIF1A CARD10 ENTPD2 CETN1 OR7A17 MINDY2 RTF2 AAGAB ZNF358 COX7A1 MIR9-1HG POLR1G ZNF335 CT62 DUX1 SLC22A8 PPARG
TRPC1 DSP DLX6 CCNF EPCAM ADPRH UNC119B BICDL1 ITGB5 RASA1 ZMPSTE24 L2HGDH AHDC1 RNF111 FAM66D FRS3 RBM34 APBB1 PLD2 ZNF222 SPAM1 RPS23 EIF3J VDR ADAM5
RASA3 ASAP1-IT1 ADORA2B CCNL1 LOC100288594 NAGLU TUBA1C ATP1B3 MAX KCNG1 SCNN1D CLIC5 TSSK2 STAT3 OXA1L PFKFB2 HSPG2 GPR173 F2RL2 ZZEF1 RFPL1 MAPK11 GATA2 EN2 NUMA1
MYO5C PTPN12 GAN RGS17 GRK2 RPLP0 ZFTA SHANK1 IGLL1 ARVCF TOLLIP LINC01565 RPS18 HROB ING1 ATP13A2 NBR1 RPS13 ENG HOXC5 PRSS50 SLC9D1 ZNF142 RABGGTA OR1A1
IST1 WDR55 MRM1 MIIP TMEM50A GABRA6 ABCC8 GFM1 ZNF343 ANXA13 PDCD6IP CCDC93 SHH IL5RA UBA3 FN1 HCN2 INSL6 ATP1B1 ASB13 RNF13 TBX5 TVP23B ZDHHC8BP DNPEP
